BRD-K64890080_BI-2536_A549_24_h_0.04_um
Homo sapiens, Harmonizome dataset LINCS L1000 CMAP Signatures of Differentially Expressed Genes for Small Molecules

Set type: small molecule perturbation
Association: gene-small molecule associations by differential expression of gene following small molecule perturbation
Measurement: gene expression by L1000 assay

Increased expression (25):
1060P11.3, ABCC5, AURKA, CCNA1, CCNB2, CCNF, FOSL1, GAL, H2BC5, H2BC8, JMJD6, KLF5, PHACTR2, PHLDA1, QKI, S100A2, TBX2, TCL1A, TGFA, TUBB6, ZCCHC14, ZNF331, ZNF586, ZNF91, ZSCAN18

Decreased expression (93):
- ABCG2 (ATP binding cassette subfamily G member 2 (JR blood group))
- ADH1B (alcohol dehydrogenase 1B (class I), beta polypeptide)
- ADH5 (alcohol dehydrogenase 5 (class III), chi polypeptide)
- AGR2 (anterior gradient 2, protein disulphide isomerase family member)
- AKR1C1 (aldo-keto reductase family 1 member C1)
- AKR1C2 (aldo-keto reductase family 1 member C2)
- AKR1C3 (aldo-keto reductase family 1 member C3)
- ALB (albumin)
- ALDH3A1 (aldehyde dehydrogenase 3 family member A1)
- ANG (angiogenin)
- ANK3 (ankyrin 3)
- ANXA4 (annexin A4)
- APOA2 (apolipoprotein A2)
- APOH (apolipoprotein H)
- BCHE (butyrylcholinesterase)
- BIN1 (bridging integrator 1)
- C4BPA (complement component 4 binding protein alpha)
- CCNE2 (cyclin E2)
- CD99 (CD99 molecule (Xg blood group))
- CDK1 (cyclin dependent kinase 1)
- CEP15 (centrosomal protein 15)
- CHI3L1 (chitinase 3 like 1)
- CHRDL1 (chordin like 1)
- COL1A2 (collagen type I alpha 2 chain)
- COL3A1 (collagen type III alpha 1 chain)
- COL6A3 (collagen type VI alpha 3 chain)
- CP (ceruloplasmin)
- CRIP1 (cysteine rich protein 1)
- CXCL10 (C-X-C motif chemokine ligand 10)
- DPYD (dihydropyrimidine dehydrogenase)
- ENO1 (enolase 1)
- FCGBP (Fc gamma binding protein)
- FGA (fibrinogen alpha chain)
- FGB (fibrinogen beta chain)
- FGG (fibrinogen gamma chain)
- FGL1 (fibrinogen like 1)
- FMO5 (flavin containing dimethylaniline monoxygenase 5)
- GALNT7 (polypeptide N-acetylgalactosaminyltransferase 7)
- GATM (glycine amidinotransferase)
- GPX3 (glutathione peroxidase 3)
- HES1 (hes family bHLH transcription factor 1)
- HLF (HLF transcription factor, PAR bZIP family member)
- HPGD (15-hydroxyprostaglandin dehydrogenase)
- HSD17B11 (hydroxysteroid 17-beta dehydrogenase 11)
- IFI16 (interferon gamma inducible protein 16)
- IFI44L (interferon induced protein 44 like)
- IGF2BP3 (insulin like growth factor 2 mRNA binding protein 3)
- ISG15 (ISG15 ubiquitin like modifier)
- ITM2A (integral membrane protein 2A)
- LACTB2 (lactamase beta 2)
- LMO3 (LIM domain only 3)
- MAFB (MAF bZIP transcription factor B)
- MAOB (monoamine oxidase B)
- MDK (midkine)
- MLPH (melanophilin)
- MRPS2 (mitochondrial ribosomal protein S2)
- MYBPC1 (myosin binding protein C1)
- NAMPT (nicotinamide phosphoribosyltransferase)
- NIBAN1 (niban apoptosis regulator 1)
- NKX2-1 (NK2 homeobox 1)
- NOVA1 (NOVA alternative splicing regulator 1)
- NREP (neuronal regeneration related protein)
- OAS1 (2'-5'-oligoadenylate synthetase 1)
- OLFML3 (olfactomedin like 3)
- PAIP1 (poly(A) binding protein interacting protein 1)
- PCSK6 (proprotein convertase subtilisin/kexin type 6)
- PLAC8 (placenta associated 8)
- PSMB9 (proteasome 20S subunit beta 9)
- PTGS2 (prostaglandin-endoperoxide synthase 2)
- PTN (pleiotrophin)
- RAP1GAP (RAP1 GTPase activating protein)
- REEP1 (receptor accessory protein 1)
- RHOBTB1 (Rho related BTB domain containing 1)
- RNASE4 (ribonuclease A family member 4)
- RRAS2 (RAS related 2)
- S100P (S100 calcium binding protein P)
- SCGB1D2 (secretoglobin family 1D member 2)
- SFTPA2 (surfactant protein A2)
- SMAD1 (SMAD family member 1)
- SNAP25 (synaptosome associated protein 25)
- SORD (sorbitol dehydrogenase)
- STEAP1 (STEAP family member 1)
- SYNM (synemin)
- TCIM (transcriptional and immune response regulator)
- TFPI (tissue factor pathway inhibitor)
- TM4SF4 (transmembrane 4 L six family member 4)
- TMC5 (transmembrane channel like 5)
- TNFSF10 (TNF superfamily member 10)
- TSPAN8 (tetraspanin 8)
- UBE2C (ubiquitin conjugating enzyme E2 C)
- UGT2B15 (UDP glucuronosyltransferase family 2 member B15)
- UGT2B28 (UDP glucuronosyltransferase family 2 member B28)
- VSIG4 (V-set and immunoglobulin domain containing 4)
